Organism: Homo sapiens
Source: Enrichr library LINCS L1000 Chem Pert
Set type: genes differentially expressed after treatment with a drug or compound
Resource: https://clue.io/

Up-regulated or higher (186):
GSTA1 SERPINA6 BEX4 HFE TCF3 BMP15 ABCA5 KAT8 NR0B2 APOL2 ATG4B ERBB3 ESRRA WASHC3 JPT2 FZD8 KXD1 CDADC1 DCN B3GALNT1 CD84 TMEM97 XPNPEP1 PAN2 AP2S1
PLXND1 NEDD4L ARHGAP26 PODNL1 CASP6 H2BC4 OGFOD3 AQP1 HNF4G DAP CPB2 DDX28 RAD50 GARRE1 CASP10 ZNF443 ARFIP2 DHX40 XBP1 C1orf116 ANKRD17 TCERG1 ARID4B KLHL21 ENPP1
FAM53C LMNB1 INKA2 ITGB5 PCK2 SZRD1 ARHGAP32 RFPL2 BAG4 ATP2B2 UGCG CSTF2T CAV1 NR1H2 GUF1 HTATSF1 SLC25A4 CCDC59 DUSP3 GRK3 MYL9 ANKRD10 FRY P4HTM HS2ST1
CDV3 CEP104 LSR LILRB3 EXT1 MLN NR4A1 KLHDC8A L1CAM COPS7B C11orf71 PLXDC1 ADSL P4HA2 KAZN NPHS1 IL16 DCT CHAF1A CDK4 ARG2 AURKA CCHCR1 CALU PLXNA1
SLC35A1 ODR4 TSPAN4 IMPG1 KCNK1 CSNK2A1 DHRS7 EI24 PNP CALB2 CRELD2 ATAD3A GAPDH CRKL ARID5B NALF2 COPS8 GJA9 ARHGAP35 FBXO9 CDC14B CD4 LOXL3 UBQLN2 BCL7C
PRCP BTN3A1 TRAPPC3 NPRL2 NR0B1 TAF1A PLEKHA6 CDC25C EPHA3 GIN1 LOX BAD TIMP2 A4GALT PWP1 ADAMTS7 ATF1 SMC1A PNKP EVL FSHB AP1S1 FAM174C PGM5 CGGBP1
FGF6 BTN2A2 ACTB ELAC2 CENPF FUT6 CAPN10 CYP4A11 KIF5C APEH HEG1 BAP1 C6orf62 ERAP1 ZKSCAN5 DDX60 ATP6V0C CCL25 ADRA1A AGO2 FAM234B AMDHD2 CERS4 MFF IFNA2
SYK VAPB CCDC6 COQ8A CCND2 HTR3B CDK17 LSM14A ABCA6 PSIP1 OPLAH

Down-regulated or lower (189):
ABCF3, ACKR1, ADAMTS9, ADCY1, ADGRE5, ADH5, ADORA3, ADRB2, AKAP10, AKAP7, ALAS1, ALDH8A1, ALOX5, ALPL, ANGEL1, ANGEL2, AOAH, AP3D1, AP3S2, APC2, APOBEC3G, APOL5, ARFGEF1, ARHGAP19, ARHGAP22,
ARHGAP25, ASCL1, ATP2A3, ATP5PO, ATP7A, ATRX, BAZ2A, BCL6, BIRC2, BLNK, BLOC1S1, BNIP1, BUB1, C2orf68, CACFD1, CACYBP, CALM1, CALR, CANT1, CASP2, CASQ2, CBFA2T2, CBLB, CCKBR, CD320,
CD52, CD74, CDK6, CDKL3, CENPC, CLCN3, CLSTN1, CLTB, CLTCL1, CNOT6, COL19A1, COL6A1, COPB2, COPS2, COX5A, CPA4, CPOX, CPSF7, CR2, CRIPT, CRTC3, CRY2, CRYBB1, CRYGC, CSF2RA,
CSTF1, CTNNA1, CYB5R2, CYBB, CYP1A1, CYP2C9, CYP3A4, DBR1, DBT, DCPH1, DDX49, DIAPH1, DICER1, DIO3, DNPH1, DPT, DPY19L2P2, EAF2, EDNRA, EIF3G, EIF3M, EML3, ERAL1, ETHE1, EVA1B,
FAM135A, FBXL6, FDFT1, FIS1, FNDC3B, GABRR2, GDI2, GGA1, GH1, GHR, GLOD4, GNB1L, GPD2, GTF2A2, GUSB, GUSBP11, H2BC8, HBS1L, HCG9, HDLBP, HEPH, HESX1, HFE, HINT1, HLA-DPA1,
HMOX2, HOXB8, HSD17B12, HSPH1, IFRD2, IGFBP2, IL17RC, IL22RA1, IL27RA, IQGAP1, IQGAP2, KDSR, KIT, KNOP1, LGR4, LINC00574, MACF1, MAPKAPK2, MAPKBP1, MELK, MMP1, NAV2, NDUFAF5, NOTCH1, P2RY2,
PACSIN3, PAGR1, PAK4, PAPOLB, PCCB, PDIA6, PMM2, PRR16, PTPN21, PTPRC, RADX, RAP2A, RBM15B, RECK, RETREG2, RFX5, RNMT, RRP8, RSU1, SNCA, SNHG20, SPP1, STC1, STX4, STXBP2,
SUGCT, TCAF1, THAP11, TIMCC, TMEM258, TOP2A, TP53AIP1, TRIM2, UBE3B, VCAN, ZDHHC6, ZNF134, ZNF783, ZNHIT2

Gene set: CPC017 ASC 24H-emetine-10.0
